# BRD-K40175214_torin-1_MCF10A_3_h_1.11_um

Organism: Homo sapiens
Source: Harmonizome dataset LINCS L1000 CMAP Signatures of Differentially Expressed Genes for Small Molecules
Set type: small molecule perturbation
Association: gene-small molecule associations by differential expression of gene following small molecule perturbation
Measurement: gene expression by L1000 assay

Increased expression (72):
1060P11.3, AKR1B1, AKR1C1, AKR1C2, ANPEP, ANXA1, AUTS2, BEX1, CAST, CBLB, CCL18, CCN2, CD24, CD52, CD79A, CDKN1B, CFD, CHGB, CLEC2B, CLIC4, COL6A3, CXCL1, CYP1B1, CYTH1, DHRS3,
DKK1, EMP1, FOLR1, GADD45A, GADD45B, HBP1, HLA-DQA1, HMGA1, IGFBP6, IGHM, JAK1, KCNK1, KDM5D, KIF14, KLF2, KLHL21, MARCKS, MET, MGAT4B, MGLL, MMD, MMP7, NR3C1, OGA, PDE4DIP,
PLAU, POU2AF1, PSD3, RBP4, S100P, SERPINE2, SLC35F2, SMAD3, SOX4, SOX9, STX1A, SYNE2, TCN1, TFPI, TFPI2, TGFBR2, TIAM1, TM4SF1, TSC22D3, TUBA1A, VNN1, YPEL5

Decreased expression (39):
- EGR1 (early growth response 1)
- WT1 (WT1 transcription factor)
- CDC25A (cell division cycle 25A)
- TNFSF10 (TNF superfamily member 10)
- GUCY1A1 (guanylate cyclase 1 soluble subunit alpha 1)
- BAG2 (BAG cochaperone 2)
- TFAM (transcription factor A, mitochondrial)
- CDKN2A (cyclin dependent kinase inhibitor 2A)
- PEX11A (peroxisomal biogenesis factor 11 alpha)
- GBP1 (guanylate binding protein 1)
- PRDX2 (peroxiredoxin 2)
- GCH1 (GTP cyclohydrolase 1)
- SACM1L (SAC1 like phosphatidylinositide phosphatase)
- LRRC17 (leucine rich repeat containing 17)
- EPHX1 (epoxide hydrolase 1)
- ASPN (asporin)
- IDO1 (indoleamine 2,3-dioxygenase 1)
- SLC1A4 (solute carrier family 1 member 4)
- ATP11B (ATPase phospholipid transporting 11B (putative))
- ELOVL5 (ELOVL fatty acid elongase 5)
- CLU (clusterin)
- HPGD (15-hydroxyprostaglandin dehydrogenase)
- TSPAN12 (tetraspanin 12)
- EIF1AX (eukaryotic translation initiation factor 1A X-linked)
- SOCS1 (suppressor of cytokine signaling 1)
- JMJD6 (jumonji domain containing 6, arginine demethylase and lysine hydroxylase)
- HBB (hemoglobin subunit beta)
- CXCL10 (C-X-C motif chemokine ligand 10)
- EXOSC4 (exosome component 4)
- CHSY1 (chondroitin sulfate synthase 1)
- EMX2 (empty spiracles homeobox 2)
- EDRF1 (erythroid differentiation regulatory factor 1)
- XIST (X inactive specific transcript)
- XBP1 (X-box binding protein 1)
- JUN (Jun proto-oncogene, AP-1 transcription factor subunit)
- BCHE (butyrylcholinesterase)
- RRS1 (regulator of ribosome synthesis 1)
- HSPA1A (heat shock protein family A (Hsp70) member 1A)
- PEX3 (peroxisomal biogenesis factor 3)
